RNASE2
Homo sapiens, Harmonizome dataset LINCS L1000 CMAP CRISPR Knockout Consensus Signatures

ribonuclease, RNase A family, 2 (liver, eosinophil-derived neurotoxin). The protein encoded by this gene is a non-secretory ribonuclease that belongs to the pancreatic ribonuclease family, a subset of the ribonuclease A superfamily. The protein antimicrobial activity against viruses. [provided by RefSeq, Oct 2014] (NCBI Entrez Gene Database, 6036)

Link: https://ncbi.nlm.nih.gov/gene/6036
Set type: gene perturbation
Association: gene-gene associations by differential expression of gene A following perturbation of gene B
Measurement: gene expression by L1000 assay

Increased expression (250):
PUF60, MAP7, ZDHHC6, GAPDH, CXCL14, USP7, PGAM1, PRUNE2, AQP3, SEMA6A, PLA2G2A, CLU, NEBL, ADIRF, TM9SF3, CEACAM5, SELENOP, SCRG1, NES, EIF1AY, HPGD, JMJD6, HMGN5, CPS1, NFASC,
TMEM176B, CASP2, NNMT, GRIA2, SCGB2A2, EFNB2, PCK1, KCNE4, ABCA8, SRSF5, TPD52, RNASE1, FBLN5, ID4, DAB2, CRYAB, ANOS1, GPM6A, JAM3, SLC27A2, TMSB15A, CHI3L1, VCAM1, ABLIM1, EEF1D,
CLIC5, CYP3A5, HOPX, UGT2B4, FABP7, FSTL1, FXYD6, SCRIB, ENPEP, LPCAT1, ACKR3, MAMLD1, MSX1, HMGB3, PDLIM5, SLC26A2, LGALS4, ECI2, TRAF5, ABCB1, GARRE1, KRT20, HELLS, SOX11, PAPSS2,
RPL10, STON1, LRIG1, HEY2, DNASE1L3, HNRNPL, ACTC1, MAP3K5, NPR3, DSP, SCGB1D2, ARHGEF12, HSD17B6, CCL21, EDNRB, UGT2B17, NPY1R, TNC, C9, SPARCL1, SEMA5A, OXTR, PDZK1, SCD, RUFY3,
LAPTM5, C8orf33, RUBCNL, REEP1, QKI, ABCB4, FCGBP, CYP3A4, MCAM, CXCL6, HMG20B, CCL4, CYC1, SLC26A3, SLC1A1, ENPP4, KLHL41, NDUFB8, HILPDA, KDM5D, TGFBR3, PCSK1, ATP8B1, TXNIP, CDO1,
TUBB4B, UGT2B15, AQP1, PTCH1, PODXL, CYP2C8, CYP2A6, GRB14, CXCL12, HACL2, CH25H, GPC4, RASIP1, MUC2, SERPINE2, NTRK2, NRN1, SERPINB9, UGT2B28, PTPRD, COL4A3, AGTR1, IMPDH2, TDO2, PRDX1,
COL3A1, PTPRZ1, MBL2, ARPP19, ADH1C, FTO, HEY1, SLC17A3, FOXF1, ANG, MB, LIMCH1, KLRK1, ACSL5, PRKD1, INSM1, RPS4Y1, SORBS1, PLA2G4C, GSTA4, FCER1A, SRRT, F9, TMEM176A, HEATR1,
SLC2A2, TACC1, KIF20A, FBXW12, DLG5, PMP2, SMCO4, FERMT2, ARHGAP19, CALML4, FHL1, L1TD1, CFHR4, EMP2, LONP2, CBR3, COX15, UGT2A3, SEPTIN10, FASN, EEF1A2, MEOX2, TSPAN12, EIF4EBP1, GSTO1,
TFF3, SPON1, DDX17, SOD1, HIBCH, BBOX1, RAPGEF5, GPAA1, RAB13, PLSCR4, FABP1, FMO2, GAL, NKX2-2, ALDOB, CSRP2, SYNM, SDC1, NRCAM, MAOB, CYP2C9, GOLGA8H, CCNF, AGT, FH,
SLC4A4, RHOBTB3, AKR1B1, BAALC, CFH, AKT1, GSTA1, GIMAP4, KCNN2, PRR11, SYBU, SARAF, CPSF1, U2AF1, CD40, LRP4, PRR5L, CUEDC2, CYP3A7, SLC6A1, ANGPTL3, HMGCS2, CUTC, TUBA1A, SLC46A3

Decreased expression (250):
LCN2, SFRP1, PDGFC, CITED2, PLK2, S100A8, SYNGR3, S100A9, CXCL8, TFPI2, SNCA, SYT1, DNMT3A, ANXA4, ATF3, PEG10, RAD23B, ENC1, SLC4A1, PRPF4, TESC, CDC42, ALAS2, SEMA3C, TFRC,
HBD, TM4SF1, ANXA3, PLCB1, SYNE3, TGFA, CSRP3, SLC6A14, PRKAR2B, HDAC9, SMYD2, DEFB1, DKK1, CCNG2, NT5E, PLBD1, ARID4A, KYNU, FOSB, HTRA1, SERPINB2, TSPAN1, AHSP, NIBAN1, POLG2,
BIK, CST3, MPO, DDIT3, ANXA1, MDK, NFE2, RBM47, MTX2, CD55, EPS8, ISG15, FLRT3, NELL2, BIRC3, ITGA6, IKBKE, PHLDA1, SVIL, CFB, FZD6, DEFA4, LSM5, CD46, MMD,
FGD6, GALC, LYZ, CSTA, KRT19, CCK, PEG3, AFP, KDM6A, TGIF1, TOB1, ZNF593, CTSH, PMAIP1, CD74, MECOM, SMS, SERPINB7, PTK2B, RNF6, IGF2BP3, PRKCI, MMP9, YME1L1, BTG2,
NUPR1, SGCE, APOBEC3B, STC1, GADD45A, IRAG2, SMURF2, TBC1D9, IARS2, PLAAT4, WASF1, CEBPA, FN1, GALNT3, GRB7, TPM4, TRIM22, VAMP8, IFI30, IL1RN, SNAPC1, FBLN1, ELANE, TNFSF10, UGCG,
S100A12, TAP1, GEM, LPAR6, PLAU, SPTSSA, PTGES, LGALS3BP, SV2B, LGALS3, AKR1C2, IDH1, NMRK1, OAT, COL15A1, MICAL2, DKK3, GADD45B, CAMP, BCL3, IPO13, DUSP5, ROBO1, HIRA, DENND1B,
PFDN4, TNFAIP2, AHR, FXYD3, RTCA, IRF1, HK2, SERPINF1, AP1S1, JAG1, XIC, BPI, PRSS8, G0S2, PLPPR4, TRH, RGS20, CEBPB, CTSS, SOCS1, ATP6V1G1, KLHL24, NCF2, PNMA8A, ZNF217,
TRPV2, KPNA4, NBEA, KRT7, DYNLL1, MMP11, LZTS3, WFDC2, SNAP25, CDCP1, USP15, NEU1, C3orf52, NR2F6, OGFRL1, TOR4A, SP100, GNAQ, BAMBI, LEF1, NLRP2, PPARG, HMOX1, RSL1D1, RGS2,
CTSK, MEIS2, HMGA1, H2AC25, NMD3, B3GNT2, PRPS2, PLCXD1, KRT15, TACSTD2, PIP5K1A, BEX1, PYCARD, CEL, IPCEF1, TM9SF2, RGS4, LBH, STAM, KCTD12, GPRC5A, HIC2, CLEC11A, GYPC, ARHGEF3,
MMP7, SAMD9, CTSB, RAB11FIP1, GDF15, MRPL34, ACP5, MAX, CLDN1, PLIN1, OPN3, NQO1, RNF144A, RIPK2, ERBB4, ELK3, ATOX1, MSMB, COCH, UBE2L6, AKR1C1, TRAF4, MUC5AC, SINHCAF, STEAP1
